Gene set: CPC015 MCF7 6H-xe 991 dihydrochloride-10.0
Species: Homo sapiens
Database: Enrichr library LINCS L1000 Chem Pert
Set type: genes differentially expressed after treatment with a drug or compound
Resource: https://clue.io/

Up-regulated or higher (8):
ADAMTS8, AMIGO2, AQP1, DDB2, DPYSL4, HCN2, ZNF83, ZNF862

Down-regulated or lower (7):
- PLXNA1 (plexin A1)
- PLSCR2 (phospholipid scramblase 2)
- GNAT1 (G protein subunit alpha transducin 1)
- RNASEH2A (ribonuclease H2 subunit A)
- SLC22A1 (solute carrier family 22 member 1)
- SLC3A2 (solute carrier family 3 member 2)
- CIB2 (calcium and integrin binding family member 2)
